# CPC013 MCF7 24H-hy-11007-10.0

Organism: Homo sapiens
Source: Enrichr library LINCS L1000 Chem Pert
Set type: genes differentially expressed after treatment with a drug or compound
Resource: https://clue.io/

Up-regulated or higher (49):
- ADH5 (alcohol dehydrogenase 5 (class III), chi polypeptide)
- ADSL (adenylosuccinate lyase)
- ALDH3A2 (aldehyde dehydrogenase 3 family member A2)
- ALOX5AP (arachidonate 5-lipoxygenase activating protein)
- AMDHD2 (amidohydrolase domain containing 2)
- ANKRA2 (ankyrin repeat family A member 2)
- ANKRD12 (ankyrin repeat domain 12)
- APEH (acylaminoacyl-peptide hydrolase)
- BEX4 (brain expressed X-linked 4)
- BNC2 (basonuclin zinc finger protein 2)
- CACNA1I (calcium voltage-gated channel subunit alpha1 I)
- CASKIN2 (CASK interacting protein 2)
- CASP1 (caspase 1)
- CD81 (CD81 molecule)
- CDHR1 (cadherin related family member 1)
- CEP76 (centrosomal protein 76)
- CLN3 (CLN3 lysosomal/endosomal transmembrane protein, battenin)
- COPS7B (COP9 signalosome subunit 7B)
- CPD (carboxypeptidase D)
- DMWD (DM1 locus, WD repeat containing)
- EP300 (EP300 lysine acetyltransferase)
- EPB41L1 (erythrocyte membrane protein band 4.1 like 1)
- ESR1 (estrogen receptor 1)
- EYA2 (EYA transcriptional coactivator and phosphatase 2)
- FBXW10B (F-box and WD repeat domain containing 10B)
- FLJ42627 (uncharacterized LOC645644)
- GLI2 (GLI family zinc finger 2)
- IER3IP1 (immediate early response 3 interacting protein 1)
- KCND3 (potassium voltage-gated channel subfamily D member 3)
- L1CAM (L1 cell adhesion molecule)
- LOC100170939
- LOX (lysyl oxidase)
- METTL4 (methyltransferase 4, N6-adenosine)
- MISP (mitotic spindle positioning)
- NOC2L (NOC2 like nucleolar associated transcriptional repressor)
- NOX4 (NADPH oxidase 4)
- NPHP4 (nephrocystin 4)
- NPRL2 (NPR2 like, GATOR1 complex subunit)
- NPTN (neuroplastin)
- PAX8 (paired box 8)
- PPP6R1 (protein phosphatase 6 regulatory subunit 1)
- PRDM5 (PR/SET domain 5)
- PROS1 (protein S)
- PRX (periaxin)
- PTK2B (protein tyrosine kinase 2 beta)
- PTPN22 (protein tyrosine phosphatase non-receptor type 22)
- RPAP1 (RNA polymerase II associated protein 1)
- TLE6 (TLE family member 6, subcortical maternal complex member)
- USP14 (ubiquitin specific peptidase 14)

Down-regulated or lower (28):
- APOC4 (apolipoprotein C4)
- KCNJ13 (potassium inwardly rectifying channel subfamily J member 13)
- CAPNS1 (calpain small subunit 1)
- ARHGAP25 (Rho GTPase activating protein 25)
- NUP210 (nucleoporin 210)
- MOG (myelin oligodendrocyte glycoprotein)
- CD84 (CD84 molecule)
- ASGR2 (asialoglycoprotein receptor 2)
- ATG12 (autophagy related 12)
- DFFB (DNA fragmentation factor subunit beta)
- MTCL1 (microtubule crosslinking factor 1)
- P2RY13 (purinergic receptor P2Y13)
- ATP5MG (ATP synthase membrane subunit g)
- CAPN9 (calpain 9)
- CYP1A1 (cytochrome P450 family 1 subfamily A member 1)
- HESX1 (HESX homeobox 1)
- BLNK (B cell linker)
- DUSP4 (dual specificity phosphatase 4)
- PGRMC1 (progesterone receptor membrane component 1)
- BLOC1S1 (biogenesis of lysosomal organelles complex 1 subunit 1)
- AKR1C1 (aldo-keto reductase family 1 member C1)
- BCAT1 (branched chain amino acid transaminase 1)
- HLTF (helicase like transcription factor)
- DDX19A (DEAD-box helicase 19A)
- TFDP1 (transcription factor Dp-1)
- OXCT1 (3-oxoacid CoA-transferase 1)
- C6orf62 (chromosome 6 open reading frame 62)
- CASP10 (caspase 10)
